Silenced gene: NEUROG3
Species: Homo sapiens
Database: CM4AI KOLF21J CRISPRi Gene Perturbation Atlas, Harmonizome

Up-regulated genes (240):
TRAF7 ITGA10 CNR2 BIRC7 USF1 CD34 SIM1 ADAD2 ANKRD63 HSPH1 ATP2B3 PCDHGB2 PRB1 EDRF1 RAB44 C5AR2 SIX1 ABRACL CTSS FAIM2 FGR POMZP3 LATS2 TLE6 LOXL4
MAP3K7CL ZNF835 RASA2 PLTP MXRA7 LRRC24 CRX SERPIND1 SAP30L TEX19 C1orf162 DEPTOR FGG NPIPA8 CCDC83 LAMP3 GAD2 UBLCP1 MFHAS1 PCDHGB5 SLC30A4 S100A14 PCDHGB7 TMEM243 PCDHGB3
SERPINA10 IL17B UNC79 TRPM8 CNTFR ZNF670 FUT2 RAB29 FCAR AMPD1 MFSD6L H1-8 PXT1 HSPB9 RAD51AP2 PLB1 GAGE12J KCNA6 CSPP1 UMODL1 HSPBP1 GPR20 MEPE EBF2 CLK4
C9orf43 LRRD1 OR52N5 IL2RB CPHXL2 FAM167B TBPL2 ROPN1B CHRM4 LOC124903233 WT1 TAS2R19 CAMK2A WFDC10A RASGRF1 LRRC70 SRL ALG10B CALML6 PTGDR LY6G6D TMPRSS11D MYCBP2 EGFL6 MROH5
WDR87 POLR3A ESD PASK TAL2 OR8D4 H1-6 LAPTM5 HAS1 TAFA3 PRR18 ATPAF2 CHRM1 FOXA1 LRRTM1 FRAS1 CCNI2 ATP5MGL PTH1R NKX2-4 KCND3 CACNA2D4 UPK1A FAM43B ASB4
SH2D7 PILRA C3orf80 ASB9 HCRT CASP4 WFDC11 THTPA C1orf146 NOG MOBP KCNT1 GALNTL5 RAG2 MAGIX PRDM10 AMER3 AGT LPIN1 REP15 TRIM77 SLC22A14 HDAC11 PCDHB4 HSPA1L
TNFSF13 SLC2A7 LRRIQ3 CAMK2N2 FAM151A ERVV-2 TLR5 FIBIN HLA-DQB2 PRDM12 COP1 KHDC3L XPNPEP2 CALCOCO2 SPHK1 SBSN KLK15 PLA2G4E MIPOL1 PCDHA1 CD3D FRG2C AP1B1 KCNE4 ADRB1
KLRF2 NPC1L1 MTNR1B NT5DC4 RIPPLY2 VCX3A FOXO3 POLR2J3 KLLN WNT16 CYSLTR1 STYXL2 SEPTIN12 RNF31 RGPD3 TNIP3 SLC6A3 SMTNL1 IER3IP1 SPOCK3 ATE1 DUOXA1 ZNF853 GP1BB FAM216B
FKBP1C HLF MAGED4 LY6G6C GSC GRK7 PF4V1 CASQ1 OTP SIGLEC5 GPR35 CFAP206 ACER1 PCDHB9 CD6 UCP1 GNGT2 CYP2C18 PRRT4 EPX CLDN16 RAX CNOT8 SDCBP SRGN
OOSP4A SLC24A5 ITGBL1 FABP1 ZNF831 ADGRV1 ZC3H12D HTR4 ASXL2 MEIOSIN LURAP1L BCL2L15 PARP3 DGCR6 RSPO1
